Organism: Homo sapiens
Source: ChEA3 benchmark signatures
Content: genes that go down after a single transcription factor is knocked out, knocked down or overexpressed (GEO study)

Genes (296):
TRIM9, NKX2-2, POLR3K, PTGER3, FADS3, TTC13, KLF2, CALML4, ETS2, KDM7A, MCMBP, TFDP1, NR0B1, CCNE1, F3, ABHD3, CADPS2, PSMB8, IGF1, LETM1, ALPL, SNHG17, RRP9, EPB41, CACNB2,
NUP50, TIMM50, TXNIP, TNFRSF12A, PCSK2, SLC25A32, DGKD, CDC6, PPP1R1A, IRX5, SSR3, NOL6, NKX2-5, RET, ID2, KHK, MIR22HG, CLDN1, CDH8, NPR3, GNA14, PRR5L, NUDT11, ST8SIA5, YRDC,
CDCA4, CDC45, SLC11A2, SLC1A1, MYO10, MCM4, ATP1A1, GLIPR1, PRKX, SLC35F2, SH3PXD2A, NPY5R, FGFR3, UAP1, CCNE2, BCL7A, SLC7A6, LBH, RNF126, SDC4, EXO1, TPSB2, ZXDC, MYB, CER1,
PKMYT1, FZD4, PUS1, FEV, RPP25, RIPK4, DCTPP1, POU4F1, DDX11, E2F1, SUV39H2, RUBCNL, STEAP3, FASTKD5, RCOR1, MCL1, PUS7, AMD1, RRP1, HSPA4L, GLCE, KLHL21, MYC, BYSL, STEAP1,
RFWD3, SLC26A2, PRKCB, CLN6, NOP2, CHN2, WWC1, CCND1, PARM1, E2F5, PADI2, HK2, BRIP1, KMO, BRIX1, SYNC, CLSTN2, USB1, DCLRE1B, TTLL12, SNHG3, PYCR3, PDSS1, FAS, NT5DC3,
KIFC3, RAP1GAP, PLAGL2, LYRM1, ZNF200, RHOH, EXOC6B, SSX2B, GNL3, REEP1, HELLS, SLBP, FLI1, RASSF1, HHEX, ZNF551, FOS, JCAD, KDSR, CLN8, URB2, BAMBI, DYNC1I1, TOR1B, JUNB,
EEF1E1, TNFRSF21, RAMP1, SH2B3, MGAT4C, H2AC6, FAT4, PKP1, UNG, CMPK1, ADRA1D, GYG2, CXCR4, NEDD4, XRCC3, DAPK2, MYOM2, GRK5, SNORA21, ZDHHC3, SCML1, GRWD1, EGR3, USP36, KRT18,
FZD1, DNAJC12, NFATC2IP, PCDH8, SGK1, MYBBP1A, ABTB2, BATF3, SMAGP, ZBTB16, PAX9, PNO1, GRPEL1, PWP2, ADAMTS1, DBNDD2, KALRN, TMEM243, SRSF6, CCDC86, NPY1R, POLD3, UTP20, MAFF, TBC1D5,
TNFAIP3, FCHSD2, PAPPA, ARC, C7, PEG3, MARCHF1, NUP58, OSTM1, DUSP26, DDX21, AKAP8, BCL11B, SOX2, RRS1, PNP, EFNB2, DGKG, FHL2, IMP3, MRS2, PPIF, THEM6, EXOSC9, MRTO4,
POU4F2, CAMTA1, SIK1, DCLRE1A, DTL, NR4A3, POP1, MSC, ADRB3, GFRA2, ORC1, RIBC2, PPAN, ID2B, PMM2, KIT, TRPM4, SLC5A6, RUNX3, SLC29A1, CALCB, TXLNG, DDX52, CDC25A, CEP85,
GINS3, ZNF239, EXOSC4, MMP10, RNF125, CAPN15, DAB1, PALS1, YPEL5, RCL1, TFEC, SHISAL1, KCNN1, NUDT15, CD83, SLCO5A1, CHRNA5, EGR1, FUT9, SMG5, PPRC1, POLR1G, NLGN4X, FOSL1, AEN,
TBC1D9, EGR2, TEAD4, UBIAD1, IDH3A, DNAJC3, SKP2, FGF13, NIP7, SLC24A3, DKC1, XPO4, RRP7BP, NOLC1, WDR76, WT1, LRRC8B, TRIB1, GCH1, SPATA2L, CSPG5

Experiment: FLI1 KD HUMAN GSE27524 CREEDSID GENE 1595 DOWN
